Organism: Homo sapiens
Source: CM4AI KOLF21J CRISPRi Gene Perturbation Atlas, Harmonizome

Up-regulated genes (210):
POTEF, ALPG, GRAP2, DPYSL2, FAM167B, IL1A, C5orf34, EMC9, PRSS41, UTS2B, CMSS1, LURAP1L, SEL1L2, ZACN, PCDHGA7, UBE2J1, FGFBP1, CAGE1, C11orf91, FPR2, SLC6A13, NLRP3, MCOLN1, TRPC5OS, H3-5,
ZNF44, CATIP, HCRTR2, SPNS2, LANCL2, ENPP3, ASCL1, PRRX1, FAM120A, MYH7B, FAM240C, SYNE3, SMCO3, HMX1, BZW1, CEBPG, CLDN2, FBXO39, PATE4, ERGIC2, TYROBP, GAPDHS, SLA, GAPDH, LVRN,
PARP3, TCAP, USP7, RNASEH1, BSX, OR56B1, PTP4A1, ICAM2, ACTR5, CHRD, PRR29, FMOD, RHOJ, SERPINB2, DUOX2, RAB44, KPNA5, STMND1, DRD2, ARHGAP33, RNF227, MRC1, SLC26A9, NKX2-5, KCNE2,
MAN2C1, GLYATL3, SEC14L3, NRSN1, TNIK, KCNMB1, TGM4, GHRH, F2, TNFRSF19, TBX20, DNAJC22, NT5DC4, GMCL2, PSD2, EML2, BLNK, PAX3, MPPED1, SLC38A8, DES, MAB21L2, CST1, SLC26A4, NFE2,
ADAT3, PDE7B, ETFA, DNTT, PRTN3, DNTTIP1, INSL3, MAG, TEX35, CLDN20, MAGEA8, ANKRD53, PLAAT4, FAM90A12, OR2F1, SLC30A4, SGCA, APOA2, SOSTDC1, ONECUT2, FGF16, C11orf97, CFAP90, CD5L, DOCK5,
CELA1, EBF2, OR10AG1, MAGEA9B, LRRC32, EOMES, SLC22A7, TF, ATOH8, MS4A18, IQCJ, SMYD1, OSR2, OR1F1, VSX2, CREM, VMO1, TGM7, SH2B3, ARSI, ORC6, TNFSF18, GSTT4, PTPRQ, CACNG1,
E2F3, MLN, NPBWR1, CCN1, ALG10B, RHOXF2, FAM9B, MAB21L4, SCARA3, FRG2C, MYEOV, TMPRSS4, POLR2F, TAF12, HS3ST1, HRCT1, NRAS, OLFML1, H2AC1, REP15, ZNF479, TAFA3, CRYBB3, RNF113B, FCRL1,
GMFG, AKR7A3, THBS1, H3C3, ADAM29, CYP21A2, CIB4, C1QTNF2, ZFC3H1, UBE2D2, PIRT, PCDHB8, CFI, RAB7B, TFEC, TXLNA, MORC1, MSX2, ZSCAN5B, H2BC1, DOK7, OR52N1, ADGRL4, CACUL1, NRXN2,
BTNL3, SPOCK2, ABHD1, LRP2BP, LARP4B, KCNK4, CELA3A, C1QTNF8, SLC50A1, PTGER4

Silenced gene: GPR89A
